Organism: Homo sapiens
Source: ChEA3 benchmark signatures
Content: genes that go down after a single transcription factor is knocked out, knocked down or overexpressed (GEO study)

Genes (292):
AASS, ACACA, ACAT2, ACKR3, ACLY, ACO1, ACSL3, ACSS2, ACTB, ADAM19, ADIPOR2, ADM, AIF1, ALDOA, ALDOC, ANG, ANKRD22, ANKRD37, AP4E1, APOBEC3H, ARHGAP19, ARMCX5, ARPC5L, ASPM, AURKA,
B3GNT2, BAIAP2L1, BORA, BTLA, BZW1, CAMP, CARD8, CASP1, CAVIN3, CCL17, CCN2, CCNC, CCNF, CCNG1, CCR10, CD1C, CD1D, CD300A, CD38, CDCA8, CDK5RAP3, CENPE, CENPI, CEP55, CGAS,
CLECL1, CMPK2, CNN3, COL5A1, CORO1A, CR2, CREG1, CRYM, CSE1L, CT45A5, CXCR3, CYB5B, CYP4V2, DCLRE1C, DDIT4, DHCR24, DHCR7, DNAJB11, DOLPP1, EBP, ECHDC2, EDN1, ELMO1, ENO2, EOMES,
ERO1A, EVI2B, FADS1, FADS2, FDFT1, FDPS, FFAR2, FGF11, FGGY, FGL2, FLRT3, FSCN1, FSTL3, FUT4, GALM, GAPDH, GAS2, GATM, GBE1, GBP1, GINS2, GJB2, GLCCI1, GNA15, GOLGA8B,
GPI, GPR15, GZMH, H1-2, H2AC20, H2AC6, H2BC12, H2BC8, H4C8, HAUS8, HEY1, HILPDA, HMGCS1, HMOX1, HMX2, HSD17B7, HSD17B7P2, IDH1, IDI1, IER3, IFI6, IFIT1, IFIT3, IFITM3, IL17RB,
IL32, INSIG1, INTS6, IREB2, ITGA4, IZUMO4, KCNMB1, KCTD5, KIF11, KIF14, KIF20A, LBR, LDLR, LIMA1, LIPG, LMCD1, LPAR6, LPCAT4, LRRC8B, LSP1, LSR, LY6E, MAN1A2, MAP1LC3A, MAP3K7CL,
MARCKSL1, MAT2A, MATR3, MBP, MIER1, MIR1228, MIR155HG, MMAB, MMD, MMP7, MRPL3, MSMO1, MT1E, MTA2, MUC13, MVD, MVK, MX2, MYLIP, NABP1, NDRG1, NEUROG2, NFATC2IP, NLRP7, NPIPB5,
NRN1, NSDHL, ODAD3, OGG1, OXTR, P4HB, PAPSS2, PARVB, PCNX1, PCYT2, PDCD7, PFKFB3, PFKFB4, PGK1, PIGB, PIGV, PIK3R6, PKM, PLAAT2, PLOD1, PLOD2, PLPP6, PLSCR1, PNP, POFUT4,
POGLUT3, POLR2C, PPP1R11, PPP2R1A, PRKCB, PROCR, PRR32, PRXL2A, PTEN, QPRT, RAD54B, RDH11, REC8, RGS16, RIMKLA, RNASE6, RNASET2, RNF38, RRBP1, RUNX3, SACK1D, SC5D, SCD, SDC1, SELENOW,
SELL, SEMA6A, SEMA7A, SERGEF, SERTAD3, SFXN1, SGO1, SGO2, SIT1, SKP2, SLC10A7, SLC16A10, SLC16A3, SLC25A1, SLC25A4, SLC26A6, SLC2A5, SLC6A4, SLCO2B1, SNORA73B, SNORD16, SPINT2, SPRY1, SQLE, SRF,
STING1, STX16, TAF5L, TAP1, TBXAS1, TCN2, TENT5A, TM7SF2, TMEM170B, TMEM200A, TMEM45A, TMEM60, TMEM8B, TMEM91, TMEM97, TMX1, TNFRSF11B, TNFSF10, TPK1, TPRG1, TPTE2, TRIM38, TSLIG3C, TUBA1C, TUBB2B,
UBE2V1, UNC119, UNC13C, USF1, UTS2, VCL, VCPKMT, VPS13C, WFDC2, WNT10A, XIST, YWHAZ, ZFP36, ZNF143, ZNF45, ZNF503, ZNF823

Experiment: SREBF2 KD HUMAN GSE50588 CREEDSID GENE 2823 DOWN
